Gene list: CPC011 A549 6H-idarubicin hcl-10.0
Species: Homo sapiens
Database: Enrichr library LINCS L1000 Chem Pert
Set type: genes differentially expressed after treatment with a drug or compound
Resource: https://clue.io/

Up-regulated or higher (82):
- ABCE1 (ATP binding cassette subfamily E member 1)
- ADCY9 (adenylate cyclase 9)
- ALG6 (ALG6 alpha-1,3-glucosyltransferase)
- AMOT (angiomotin)
- ARHGAP11A (Rho GTPase activating protein 11A)
- ASAP3 (ArfGAP with SH3 domain, ankyrin repeat and PH domain 3)
- ASS1 (argininosuccinate synthase 1)
- ATF1 (activating transcription factor 1)
- ATOSB (atos homolog B)
- ATP8B2 (ATPase phospholipid transporting 8B2)
- ATXN2L (ataxin 2 like)
- B9D2 (B9 domain containing 2)
- BNIP3 (BCL2 interacting protein 3)
- C6orf120 (chromosome 6 open reading frame 120)
- CCDC7 (coiled-coil domain containing 7)
- CD163 (CD163 molecule)
- CD164 (CD164 molecule)
- CDC14A (cell division cycle 14A)
- CEP72 (centrosomal protein 72)
- CLCN7 (Cl-/H+ antiporter 7)
- COL4A3 (collagen type IV alpha 3 chain)
- CPNE6 (copine 6)
- CYP2W1 (cytochrome P450 family 2 subfamily W member 1)
- DICER1 (dicer 1, ribonuclease III)
- DLEC1 (DLEC1 cilia and flagella associated protein)
- DPT (dermatopontin)
- DRD1 (dopamine receptor D1)
- DTX2 (deltex E3 ubiquitin ligase 2)
- ELK1 (ETS transcription factor ELK1)
- FBLN1 (fibulin 1)
- FHL1 (four and a half LIM domains 1)
- FYN (FYN proto-oncogene, Src family tyrosine kinase)
- HDGFL3 (HDGF like 3)
- HMOX1 (heme oxygenase 1)
- HNF4A (hepatocyte nuclear factor 4 alpha)
- HNRNPH3 (heterogeneous nuclear ribonucleoprotein H3)
- HSPA1L (heat shock protein family A (Hsp70) member 1 like)
- ID3 (inhibitor of DNA binding 3)
- ID4 (inhibitor of DNA binding 4)
- IER3IP1 (immediate early response 3 interacting protein 1)
- IFNGR1 (interferon gamma receptor 1)
- IFNW1 (interferon omega 1)
- IFT81 (intraflagellar transport 81)
- IGF2R (insulin like growth factor 2 receptor)
- IGSF3 (immunoglobulin superfamily member 3)
- IL22RA1 (interleukin 22 receptor subunit alpha 1)
- ITGA4 (integrin subunit alpha 4)
- ITPR1 (inositol 1,4,5-trisphosphate receptor type 1)
- JMJD7 (jumonji domain containing 7)
- KCNK15 (potassium two pore domain channel subfamily K member 15)
- KCNQ1 (potassium voltage-gated channel subfamily Q member 1)
- KIFC3 (kinesin family member C3)
- KLHL20 (kelch like family member 20)
- KLK13 (kallikrein related peptidase 13)
- KRT13 (keratin 13)
- KRT31 (keratin 31)
- LAMA2 (laminin subunit alpha 2)
- MTMR7 (myotubularin related protein 7)
- NR4A3 (nuclear receptor subfamily 4 group A member 3)
- NRG1 (neuregulin 1)
- OLFML2B (olfactomedin like 2B)
- PPFIBP2 (PPFIB scaffold protein 2)
- PPIA (peptidylprolyl isomerase A)
- PPP4C (protein phosphatase 4 catalytic subunit)
- PRNP (prion protein (Kanno blood group))
- PTPN22 (protein tyrosine phosphatase non-receptor type 22)
- RENBP (renin binding protein)
- RIPOR1 (RHO family interacting cell polarization regulator 1)
- RPAP1 (RNA polymerase II associated protein 1)
- RREB1 (ras responsive element binding protein 1)
- SHTN1 (shootin 1)
- TAF1D (TATA-box binding protein associated factor, RNA polymerase I subunit D)
- TBX10 (T-box transcription factor 10)
- TCF12 (transcription factor 12)
- TCF3 (transcription factor 3)
- TCFL5 (transcription factor like 5)
- TEDC2 (tubulin epsilon and delta complex 2)
- TGFBR2 (transforming growth factor beta receptor 2)
- YIPF1 (Yip1 domain family member 1)
- ZNF821 (zinc finger protein 821)
- ZNF83 (zinc finger protein 83)
- ZSCAN2 (zinc finger and SCAN domain containing 2)

Down-regulated or lower (164):
AASS, ABCA1, ABCD2, ABCF1, ABLIM1, ACAP1, ACTL8, ADAM11, ADCY10, ADH5, AGAP1, AGRP, AIMP2, ALDOB, ALKBH1, AMACR, AMDHD2, ANGPTL2, ANKRD10, ANKRD36BP2, AOAH, AOC1, APOB, AQP1, ARHGAP15,
ARHGAP35, ARID5B, ARL4D, ARRB2, ATF4, ATP2C1, ATP6V0E2, B3GALT1, B4GALT1, BBX, BECN1, BHLHE40, BRF2, BTC, BTG3, C3, CALCRL, CALM1, CALU, CARMIL1, CASP3, CCL5, CCN2, CCND3, CCR2,
CCR9, CCT8, CDC25B, CDC42BPA, CDHR1, CENPI, CFLAR, CHD3, CHI3L1, CHIC2, CHRNA5, CIAO3, CLEC4M, CLINT1, CLK4, COL9A2, CSTF2T, CTRL, CTSD, CYP20A1, CYP27B1, CYP3A43, CYP7B1, DAP, DCLK2,
DEPDC5, DHPS, DKC1, DNAJA3, DUS2, DYNLT3, EDNRB, EED, EGFR, ELAC1, ELK4, EPB41L2, ERAP1, ERLIN1, ESR1, ESS2, FDFT1, FFAR3, FKBP4, FLJ42627, FMO2, FN1, FOXA2, FOXC2, FTCD,
GALNT2, GALNT7, GGTLC2, GLP2R, GPR37, GPR65, GTF2E2, HADH, HDGFL3, HFE, HLF, HOXD10, HTATSF1, ICAM3, IFNAR1, IPO9, JADE2, JPT2, KAT6A, KHDC4, KIF14, KXD1, LIPA, LOC1720, LSM14A,
MROH7, MYRF, NNT, NOSIP, NPC1, NUS1P3, OSGIN1, OXA1L, P4HTM, PAXBP1, PCM1, PLSCR3, PRKAR1A, PRKAR1B, PSMA7, PSPH, PTK2B, PTPRF, RAC2, RECK, RFC2, RFX5, SFN, SH3BP5, SLC19A4P,
SMNDC1, SORBS3, SPOCK3, SQOR, STAT3, TASOR2, TMCO1, TSR3, USP14, WASF3, WASHC5, ZNF586, ZNF783, ZNHIT2
